estradiol DB00783 human GSE1153 sample 2735
Homo sapiens, Enrichr library Drug Perturbations from GEO

Study: GSE1153
Set type: genes differentially expressed after treatment with a drug or compound
Resource: http://www.ncbi.nlm.nih.gov/geo/

Up-regulated or higher (157):
ACD, ACIN1, ACTB, ACVRL1, ADGRG1, ANXA2P3, ASIC2, ATF4, AURKA, B2M, C1QL1, CA12, CCN1, CCNB2, CCND1, CCNI, CFL1, CHD4, CLIC1, CLTA, CLU, COL9A1, COX8A, CPNE6, CST3,
CYP4B1, DENND2B, DLAT, DNMT1, DOCK1, EDEM1, EEF1A1, EEIG1, EHD1, ELAVL3, ENO1, FHL1, FHL2, FIBP, FKBP15, FLOT2, FXYD3, GABARAPL1, GAPDH, GNAS, GPR68, GRK2, GRM4, HES2, HINT1,
HLA-C, HMGN2, HOXC5, HSPB1, HTRA2, IGSF9B, IL32, IRF2BP1, JUND, JUP, KRT17, LAMP1, LINC03124, LORICRIN, LY6E, LYPLA2, MAN2B1, MAP3K3, MARCKSL1, MAZ, MICU1, MIF-AS1, MSI1, MT1B, MVP,
MYL6, NHERF1, NPM1, ORC1, PCLO, PDE8A, PFN1, PHGDH, PIGO, PLEKHG3, PNMT, POLR2F, PPP1R11, PRF1, PRODH, PRSS22, PSMB1, PSMB4, RAC1, RARS1, RBBP8, RDH5, RHBDL1, RHOD, RPL10,
RPL17, RPL23AP74, RPL24, RPL29P11, RPL32, RPL36A, RPL37A, RPL38, RPL41, RPL8, RPL9, RPLP1, RPS12, RPS13, RPS15, RPS16, RPS17, RPS19, RPS2, RPS20, RPS21, RPS23, RPS28, RPS29, RPS3A,
RPS4X, RPS9, RPSAP61, SDC3, SEPTIN9, SGK1, SLC30A1, SLC7A5, SRRD, ST3GAL4, STARD5, STRAP, SUMO2, SUPT4H1, SYN1, TAFAZZIN, TAGLN2, TEX261, TGM2, TMSB4X, TNFRSF10C, TNIP1, TNR, TPM1, TST,
TUBB, TYMS, UBC, UTP18, WAS, YBX1P2, ZFP36L1

Down-regulated or lower (443):
AATF, ACBD3, ACTL6A, ACTN1, AFG3L2, AHCY, AHNAK, AKR1A1, ALDOA, ALG3, AMIGO2, AMOTL2, AMPD2, ANXA1, ANXA11, ANXA7, AP1B1, AP1S1, AP2B1, AP2M1, AP3D1, APEX1, APP, ARF1, ARF4,
ARHGEF18, ARID5B, ARPC1B, ASXL1, ATG9A, ATP5MC1, ATP6V0B, ATP6V0E2, AXIN1, B4GALT2, BACH1, BAIAP3, BANF1, BCAP31, BIN1, BLTP2, BOLA2, BTBD3, C1D, C1QBP, CACNA1B, CAMK1, CANX, CAPN1, CAPN2,
CAPZA1, CAPZB, CARS1, CAV1, CAVIN1, CBX1, CCN2, CCND2, CCT3, CCT5, CCT7, CCT8, CD63, CD9, CD99, CDK14, CDK2AP2, CDKN1A, CDKN3, CEBPB, CHKA, CITED2, CKAP4, CLCN7, CLDN14,
CLINT1, CLTC, CNIH1, CNN3, COASY, COG5, COL4A1, COPB1, COPE, COX4I1, COX7A2, CREB3, CRIM1, CRY1, CSNK1E, CSNK2A2, CSRP1, CTDP1, CTDSP2, CTNNB1, CYFIP1, DAPK3, DCTN2, DDAH2, DDIT4,
DDOST, DDX1, DDX5, DENND5A, DIAPH1, DNM2, DPAGT1, DPYSL2, DSTN, DUT, DUXAP9, DYNLL1, EDC4, EEF1B2, EEF1D, EEF1G, EEF2, EHMT2, EIF2AK2, EIF2B2, EIF3CL, EIF3D, EIF3F, EIF3M, EIF4A2,
EIF4G2, EIF4H, ELOB, EMD, ENC1, ENO2, EPB41L2, EPB41L3, ERP29, EZR, FAM171A1, FAT1, FAU, FBN2, FBXO9, FEZ2, FKBP2, FKBP8, FLII, FLNA, FN1, FOXG1, FOXJ2, FTH1, FTO,
G3BP2, GANAB, GAS2L1, GCN1, GDF15, GFPT1, GLRX, GNAI1, GNG5, GOLGA2, GPAA1, GPR107, GPRC5A, GPX1, GPX4, GSTO1, GTF3C1, H2AZ1, HADHA, HDAC2, HIF1A, HLA-F, HMGB2, HNRNPA1, HNRNPA1P50,
HNRNPA2B1, HNRNPC, HNRNPCL1, HNRNPK, HNRNPUL1, HSBP1, HSP90AA1, HSPG2, IARS1, ID1, ID3, IFNGR2, IL7R, ILF2, IMPDH2, IPO7, ISCA1, ITGB5, JAG1, KARS1, KCNN4, KCTD17, KDELR2, KDM1A, KIF2C,
KIF3B, KIFC3, KLHL9, KRT18, KRT8, KRT81, KTN1, L1CAM, LAPTM4A, LAPTM4B, LDHA, LEPROT, LGALS1, LIMCH1, LMNB1, LOC100133951, LOC731049, LRP10, LST1, LUC7L3, MACF1, MAGEA5P, MAGED1, MAP2K1, MCFD2,
MCL1, MFGE8, MGST3, MICAL2, MLEC, MOGS, MPC2, MRC2, MRPL49, MSN, MT1A, MT1F, MT1H, MT1M, MT2A, MYDGF, MYH9, MYL12A, MYL12B, MYL9, NACA, NAP1L4, NARS1, NCKAP1, NDUFA1,
NDUFS6, NDUFS7, NDUFS8, NDUFV1, NECAB2, NEK7, NELFE, NME2, NME4, NNMT, NONO, NUCLEOLIN, NUDC, OAT, OXA1L, P4HA1, P4HA2, P4HB, PABPC1, PABPC4, PAICS, PAM, PARK7, PDHX, PDIA3,
PFDN4, PFDN5, PFN2, PGAM1, PGM1, PHF1, PHKG2, PI4KAP2, PIP4K2B, PLEC, PLIN2, PLK2, PLOD2, PLP2, PLXND1, PMAIP1, PNPLA6, POLE3, POLR2J, POLR2M, PPIB, PPP1R14BP1, PPP6R1, PRAME, PRCP,
PRDX2, PREPL, PRMT1, PRPF8, PSMA4, PSMB3, PSMC3, PSMC5, PTOV1, PTP4A1, PTTG1, PUF60, PXDN, QRICH1, QSOX1, R3HDM2, RAB11A, RACK1, RALBP1, RAPGEF2, RBP1, RCN1, RETREG3, RHOA, RHOBTB1,
RND3, RNF11, RPL10A, RPL12, RPL13A, RPL18, RPL21P39, RPL23, RPL27A, RPL28, RPL3, RPL35, RPL4, RPL6P10, RPLP2, RPN2, RPS6KA1, RRAGA, RTN4, SAMD4A, SARS1, SART1, SBF1, SCRN1, SDHA,
SEC16A, SEC22B, SEM1, SEPTIN8, SERINC1, SERP1, SERPINE2, SERTAD2, SFN, SH3BGRL, SLC25A3, SLC2A3, SLC39A6, SNAPC1, SND1, SNRNP200, SNRPA, SNRPD2, SNX2, SPARC, SPG7, SPTLC1, SRP14, SSB, SSR2,
SSR4, STRA13, STRN3, SYPL1, TAF15, TAF7, TAPBP, TBCA, TCF12, TCP1, TGFB2, TLE5, TLK2, TMED3, TMED9, TMEM123, TMSB10, TNNT1, TOB1, TOMM20, TOMM7, TOMM70, TOP1P2, TPT1, TPX2,
TRAM1, TRAM2, TRIP6, TSPAN3, TSPO, TUBA1A, TUFM, TXLNA, TXN, TXNL4A, TXNRD1, TXNRD2, U2AF1, UBA1, UBA2, UBE2S, UBXN1, UFD1, UNC119, UQCRB, UQCRQ, USP22, UTF1, VAMP8, VCP,
VEGFC, VGF, VIM, VPS26A, VPS72, WDR45B, WNT8B, WSB2, WWC1, XPO1, YBX1, YBX3, YIF1A, YWHAH, ZBTB5, ZC3H11A, ZKSCAN7, ZNF451
